Organism: Homo sapiens
Source: Harmonizome dataset LINCS L1000 CMAP Signatures of Differentially Expressed Genes for Small Molecules
Set type: small molecule perturbation
Association: gene-small molecule associations by differential expression of gene following small molecule perturbation
Measurement: gene expression by L1000 assay

Increased expression (172):
1060P11.3, ABCC3, ABCG2, ACKR3, ADA, ADAMTS5, ADCY9, ADGRG2, ADGRG6, ADH1B, AKR1B10, AKR1C1, AKR1C2, AKR1C3, ALDH3A2, ALDOB, ALDOC, AREG, ATF3, ATP1B1, BAMBI, BLVRB, BPHL, BTG1, CA2,
CAV2, CCDC68, CCDC85B, CCNG2, CD24, CD36, CDA, CDH1, CDKN1A, CFD, CHST15, CLTB, COL21A1, CPD, CRABP1, CXADR, CYP1B1, DNAJC12, ECI2, EDNRA, EDNRB, EEF1A2, EFHD1, EFNB2, ELOVL4,
ENAH, EPHX1, F12, FABP4, FADS1, FGF9, FRZB, FYB1, FYN, G6PD, GBA3, GDF15, GEM, GLRX, GNB5, GRK5, GULP1, H1-2, H2AC6, H2BC12, H2BC12L, H2BC5, HAL, HEBP1, HERC5,
HEY1, HOXA5, HPGD, HSPB8, HTATIP2, IL13RA2, IMPA2, JAG1, JARID2, KIF2C, KIF5C, KLF10, L1CAM, LBH, LGMN, LTA4H, LTBP1, MAF, MAPRE2, MAPT, MEF2C, METRN, MKNK2, MTUS1, MXI1,
MYH10, MYO1B, NCAM1, NEBL, NFIL3, NME7, NQO2, NR4A2, OLFML2A, OPN3, OSR2, PALLD, PCDH9, PDCD4, PEG10, PELO, PHYH, PID1, PLAAT3, PLAC8, PMAIP1, POLD4, POPDC3, PRKAR2B, PROM1,
PRR7, PTGDS, RAB11FIP1, RAC2, RAP1GAP, RBKS, REEP1, RGS10, RNF128, RNF44, RPS6KA1, RRAGD, RTN2, SKAP2, SLC1A1, SLC30A1, SLC38A1, SMPDL3A, SOX4, SPEN, SRD5A1, ST6GALNAC2, STOM, SYT17, TCF7L2,
TCFL5, TFF1, TIMP3, TIPARP, TKT, TM4SF20, TMSB15A, TNFSF10, TNNT1, TOB1, TPD52L1, TRIM2, TSPAN7, TUBB2A, TUBB2B, TXNRD1, VAT1, VPS28, WFDC1, ZBTB18, ZNF277, ZNF331

Decreased expression (112):
EMP3, NFKBIA, SCD, AVEN, CCNB2, GSAP, GBP1, ADAM12, MAFF, PSMB8, FNDC3B, KANK1, NFKB1, AZGP1, SLC1A3, IRAK1, PLTP, MICALL1, PHF11, LCN2, IGL, ACAA1, XBP1, FOXM1, IGLJ3,
NSMAF, COL6A3, TLCD3A, LGR5, VCAM1, CBR3, CXCL11, CCND2, CD44, PTX3, APOBEC3B, KRT5, LOX, TM4SF1, LTF, RGS4, MOK, XIST, JCHAIN, IGHD, PPIB, CRISP3, MFAP5, CXCL10, PRDX4,
RCN1, CRELD2, ADI1, GBE1, RGS1, FOSL1, SYNCRIP, SERPINH1, ZBTB38, RNASE1, DPYSL3, MANSC1, CBFB, SCUBE2, IFI27, MDK, LSS, TNFAIP2, COL1A1, COL5A2, PDLIM1, CFLAR, GJA1, FKBP11, COL6A1,
MPZL2, PDGFC, IFNGR2, CFB, IFRD2, IGHM, SPRY2, IGKC, YWHAE, PGM1, CNPY2, QPCT, KEAP1, KCNE4, NIBAN1, AUTS2, COL1A2, RPL10, SENP6, CD69, KRT14, FIS1, NNT, PSMB10, COL6A2,
EIF5, SERPINA1, LOXL1, PLXNA2, CCL2, PLOD2, ECPAS, TGFB1I1, SOD2, NBN, FBN1, IFITM1

Set: BRD-K86797399_pracinostat_HA1E_24_h_1.11_um
